Set: CPC020 HT29 6H-trichostatin a-10.0
Species: Homo sapiens
Database: Enrichr library LINCS L1000 Chem Pert
Set type: genes differentially expressed after treatment with a drug or compound
Resource: https://clue.io/

Up-regulated or higher (164):
ZNF91 C3orf36 FOXC2 FSHB COPZ2 EPOR AKAP1 FAM182B ANGPTL2 APOC4 CRH AKAP9 CD3E ISOC1 GJB5 MPIG6B ESRRA CAPN9 DTX2 GNAS ENSA ASH1L MZF1 PTBP2 ALOX15
ARHGAP28 PAGR1 GFAP GYPA NSG2 IKBKB ACTN2 BMP10 COL18A1 CCDC59 TEF APBA1 CEP68 MELK AKR1C2 LINC00588 ETV2 CACYBP ZNF451 CRISP1 ATF5 SDHAF3 CLEC4A TJP1 CLU
CAT DHRS12 GHR PROS1 CA6 TAF9B GTF2E2 GRWD1 FAH PACSIN3 DRD1 CAMKK2 ARL4C BFSP2 KYAT3 DNMT3L ARIH1 DNASE1L3 GTF2H3 GADD45A ELK1 CCDC144A ABR HLA-E NABP2
PLS1 POGLUT2 DSG2 CASQ2 CCKBR DMAC2 FBXO24 BEST2 EZH1 ALDH7A1 PHGDH ZNF586 PTK2B ZNF821 CLEC16A HMOX2 CDKN2A CTSS GNAQ GULP1 RIPOR1 RETREG2 COCH PRKCQ CA12
MIA2 COL1A1 NAXD NOTCH1 ATXN2L CDO1 AURKB ASGR2 GNAI3 ADAM20 TEDC2 NR0B1 PRCP CTNNA1 APOE C11orf71 CCNA1 VWA7 CALCRL DCLK1 ITFG1 FZD7 DMWD CNNM3 CACNA1D
HERC6 BAP1 CPN2 DGCR8 ALDOB AIRIM GRK5 IGHM CCNA2 BAX ATF4 EPHA3 CEP72 ZNF410 GALR2 VCAM1 ALAS1 DMTN FGF8 DNAH3 NEU2 FBXL14 CHIT1 ADH5 CLDN15
PTPRF GZMK CDS2 TAF7L C1orf35 ABCD1 ANGPTL4 ARF3 H2AX DST HSPH1 GNAI2 LAMA3 MAP3K4

Down-regulated or lower (112):
B3GALT1, FBXO28, DPP6, LILRB3, DCLK2, CLDN7, METRN, DDX3X, HILPDA, CD44, RFX5, CYP2A7P1, VPS72, NUSAP1, CSPG5, CD6, ALMS1, HFE, KHDC4, CMKLR1, IQSEC3, ZSCAN12, EPO, ACTR2, ACKR1,
CHL1, AKTIP, CDK5RAP3, DDAH2, STAT5B, PPP1CA, CADM4, NUS1P3, FERMT2, DAXX, ALX3, TMCO1, PSMD10, DNM2, IFNGR1, AASDHPPT, CCT2, JADE2, SMNDC1, IL16, AURKA, LPGAT1, RECK, HR44, SH3BP5,
CCDC81, CALY, HEG1, MYO1F, MST1R, ZNF787, ACTR5, CASP3, CDC42EP2, GPR137, BAHCC1, CEP43, ARID5B, ZNHIT2, CTRL, EXOSC4, ELAVL1, NIPSNAP1, COA1, TUBB6, CUL9, DOCK6, H3C8, CDKN1C, FGA,
TSPAN3, ZNF79, BBIP1, CISD1, DNAH17, FAM149B1, CTRB2, AUH, OR7C1, ZNHIT3, EIF4A1, DIP2C, HLA-DRA, FAM153A, PCM1, TRMT5, PRR15L, ZNF783, JMJD6, NRP2, RPAP1, MNAT1, KCNA6, IFNA2, DEGS1,
ASGR1, FGFR2, CEP57, JPT2, ARHGAP25, PRDX6, KCND3, METTL4, ZNHIT6, ZNF148, IFNA14, DMAC2L
